Organism: Homo sapiens
Source: Harmonizome dataset Tahoe Therapeutics Tahoe 100M Perturbation Atlas
Set type: drug perturbation
Association: gene-drug perturbation associations by differential expression of gene following drug perturbation
Measurement: gene expression by RNA-seq

Increased expression (100):
SNAP25, PDE10A, NR3C1, INHBA, FNDC3A, PABPC1, STC1, SMOC1, ENO1, MCL1, NBEA, VGF, HSP90AA1, MYH9, SGIP1, GAPDH, SVIL, HUWE1, P4HB, ADARB2, TPM3, ZFHX3, CPE, SCG2, SIK2,
CHGB, RPS8, DOCK5, HSPA8, EXT1, BACE2, ANKH, EEF2, RPL26, RABGEF1, CHGA, CALCA, RPH3AL, DST, RPS3, COL22A1, HSP90B1, EEF1G, NDRG1, HSP90AB1, RNF213, FAT1, KTN1, RPS12, RPS6,
PAEP, HIVEP2, VPS13B, EIF2AK2, MDGA2, MPRIP, MAP1B, MT2A, TRAPPC9, PARM1, POTEF, RPL37A, RPL6, IFI6, SIK3, CALR, RPS27, WWOX, RPL5, TTC19, MACF1, EGR1, HNRNPA1, ENSA, PLCB1,
PUM1, SETX, EGFR, RPL23, RPL7, DGKD, BNIP3L, CDK13, LCOR, VAV2, NANOS1, ELMO1, PUM3, RPL37, SDK1, PCBP2, ARIH1, LPP, RUNX1T1, TASOR2, TTC17, SLC38A2, SPOCK1, IRS2, TSR1

Decreased expression (100):
- TENM1 (teneurin transmembrane protein 1)
- ESRRG (estrogen related receptor gamma)
- PTMA (prothymosin alpha)
- KCND2 (potassium voltage-gated channel subfamily D member 2)
- CENPF (centromere protein F)
- TOP2A (DNA topoisomerase II alpha)
- NALF1 (NALCN channel auxiliary factor 1)
- NRG1 (neuregulin 1)
- IGFBP5 (insulin like growth factor binding protein 5)
- NKAIN2 (sodium/potassium transporting ATPase interacting 2)
- PDE4B (phosphodiesterase 4B)
- RIT2 (Ras like without CAAX 2)
- ADGRL2 (adhesion G protein-coupled receptor L2)
- PEG10 (paternally expressed 10)
- G2E3 (G2/M-phase specific E3 ubiquitin protein ligase)
- CACNA1D (calcium voltage-gated channel subunit alpha1 D)
- ROBO1 (roundabout guidance receptor 1)
- MIS18BP1 (MIS18 binding protein 1)
- CADM1 (cell adhesion molecule 1)
- SINHCAF (SIN3-HDAC complex associated factor)
- KCNB2 (potassium voltage-gated channel subfamily B member 2)
- RAD21 (RAD21 cohesin complex component)
- CHD7 (chromodomain helicase DNA binding protein 7)
- AGBL4 (AGBL carboxypeptidase 4)
- SYT1 (synaptotagmin 1)
- SLC35F4 (solute carrier family 35 member F4)
- HSPA5 (heat shock protein family A (Hsp70) member 5)
- ECT2 (epithelial cell transforming 2)
- SGO2 (shugoshin 2)
- SMC4 (structural maintenance of chromosomes 4)
- MKI67 (marker of proliferation Ki-67)
- NUCKS1 (nuclear casein kinase and cyclin dependent kinase substrate 1)
- SASH1 (SAM and SH3 domain containing 1)
- WSB1 (WD repeat and SOCS box containing 1)
- SLF1 (SMC5/6 complex localization factor 1)
- KNL1 (kinetochore scaffold 1)
- NFIA (nuclear factor I A)
- RAD51B (RAD51 paralog B)
- RERE (arginine-glutamic acid dipeptide repeats)
- ARB2A (ARB2 cotranscriptional regulator A)
- CCDC88A (coiled-coil and HOOK domain protein 88A)
- ARL6IP1 (ARL6 interacting reticulophagy regulator 1)
- TMSB4X (thymosin beta 4 X-linked)
- GPC5 (glypican 5)
- JAM3 (junctional adhesion molecule 3)
- PAN3 (poly(A) specific ribonuclease subunit PAN3)
- CACNA1A (calcium voltage-gated channel subunit alpha1 A)
- HP1BP3 (heterochromatin protein 1 binding protein 3)
- GAS2L3 (growth arrest specific 2 like 3)
- TTK (TTK protein kinase)
- PSD3 (pleckstrin and Sec7 domain containing 3)
- PGAP1 (post-GPI attachment to proteins inositol deacylase 1)
- FGF14 (fibroblast growth factor 14)
- NNT (nicotinamide nucleotide transhydrogenase)
- CKAP5 (cytoskeleton associated protein 5)
- NELL1 (neural EGFL like 1)
- SLC36A4 (solute carrier family 36 member 4)
- ONECUT2 (one cut homeobox 2)
- HMGB2 (high mobility group box 2)
- DNAH5 (dynein axonemal heavy chain 5)
- PCSK1 (proprotein convertase subtilisin/kexin type 1)
- HMGB1 (high mobility group box 1)
- DIAPH3 (diaphanous related formin 3)
- NLGN1 (neuroligin 1)
- SMYD3 (SET and MYND domain containing 3)
- PHF21A (PHD finger protein 21A)
- HNRNPU (heterogeneous nuclear ribonucleoprotein U)
- TUBB (tubulin beta class I)
- MYT1L (myelin transcription factor 1 like)
- PBK (PDZ binding kinase)
- DGKB (diacylglycerol kinase beta)
- NUF2 (NUF2 component of NDC80 kinetochore complex)
- TSHZ2 (teashirt zinc finger homeobox 2)
- DTNA (dystrobrevin alpha)
- CA8 (carbonic anhydrase 8 (inactive))
- BCL2 (BCL2 apoptosis regulator)
- PBX3 (PBX homeobox 3)
- BUB1 (BUB1 mitotic checkpoint serine/threonine kinase)
- FBXO34 (F-box protein 34)
- AP3B1 (adaptor related protein complex 3 subunit beta 1)
- SCD (stearoyl-CoA desaturase)
- REV3L (REV3 like, DNA directed polymerase zeta catalytic subunit)
- LUC7L3 (LUC7 like 3 pre-mRNA splicing factor)
- PCM1 (pericentriolar material 1)
- MATR3 (matrin 3)
- ASPM (assembly factor for spindle microtubules)
- CDCA2 (cell division cycle associated 2)
- CDH10 (cadherin 10)
- NCAM1 (neural cell adhesion molecule 1)
- MBNL2 (muscleblind like splicing regulator 2)
- MYEF2 (myelin expression factor 2)
- OGA (O-GlcNAcase)
- HMGB3 (high mobility group box 3)
- ZNF292 (zinc finger protein 292)
- PRC1 (protein regulator of cytokinesis 1)
- KCTD8 (potassium channel tetramerization domain containing 8)
- TPX2 (TPX2 microtubule nucleation factor)
- FOXC1 (forkhead box C1)
- LIFR (LIF receptor subunit alpha)
- BUB1B (BUB1 mitotic checkpoint serine/threonine kinase B)

Set: Lapatinib ditosylate_SHP-77
Lapatinib ditosylate perturbation in SHP-77 cell line (Tahoe Therapeutics)
